Organism: Homo sapiens
Source: Enrichr library Gene Perturbations from GEO
Set type: genes differentially expressed after knockdown, knockout, mutation or overexpression of the named gene
Resource: http://www.ncbi.nlm.nih.gov/geo/

Up-regulated or higher (334):
FTH1P5, GPSM2, MYOF, CDC37, MAT2B, TXN, TPRKB, NBPF15, LAMTOR5, BZW2, IARS1, MORF4, TM9SF2, CDKN1B, IRF9, CDC7, GNG5, TAGLN2, UQCR10, PHB2, LOC728825, YWHAQ, MRPS17, RPN2, IFI16,
TMEM14C, MRPL53, PDCD10, GMNN, PLOD2, MCM7, ZNG1F, NDUFA8, PSMA5, SNAPIN, H4C3, MORF4L1, SLC71A1, MDH2, ILF2, DYNLL1, GBP1, TRGC2, ATP5ME, ECHS1, VOPP1, NARS1, TXNIP, HMMR, SNRPG,
TUBB, MTF2, POT1, TRIM28, ATP1A1, NHP2, XAGE1B, CREG1, NUTF2, RPS14P3, AHCYL1, UBE2E3, CTSV, GHITM, SLC16A1, DR1, UCHL3, HMGB3, CDKN2C, CHCHD2, MRPS6, DLD, DNTTIP2, SDC4, RUMY4,
DDX47, RPS26, PBK, ECI2, LY6E, CRYBG1, PFN1, LMNB1, LY6D, CDH1, COX5B, DEK, CCT6A, CAMK2N1, NSA2, BOLA3, DSC2, PHGDH, PDLIM1, YWHAE, NDUFA6, AGL, C1QBP, SPRR1B, SNRPF,
MT1HL1, SEC22B, NDUFB4, POP5, IFIT1, HNRNPH1, STARD3NL, EEF2, CRELD2, WBP11, GNG10, PPA1, MMADHC, BCAS2, RAD23B, SLC7A5, CS, UBA2, HENMT1, SNX7, HACD2, ATP5F1C, RPL31, NCAPG, PSMA4,
STARD7, AARS1, SF3B5, CAPZA1, TGFBI, MRPS24, TATDN1, SLC3A2, ANXA3, TMEM167A, TNFRSF1A, ATP6V0D1, MTHFD1, GABARAPL2, NAE1, MRPS28, GTF2B, CSDE1, CNIH1, GBP3, DARS1, CSTA, UQCRQ, CNN3, ID3,
NFKBIZ, GPNMB, ADD3, TNFSF10, BCAR3, ANP32B, ANXA2P2, OASL, VAV3, DTX3L, SEC61B, PSMB5, MRPL3, CTNNAL1, EFR3A, MIEN1, PSRC1, DSG2, UCA1, COPS3, VDAC3, TAF7, PSMB6, MELK, MYL6B,
PSMB4, PLSCR1, ID1, GNAI3, SARS1, RPL5, PLK2, MSRB1, PLS3, SNRNP25, GLMN, SUMF2, GTF3C6, H2AC6, HCAR3, LOC100129361, HLTF, MRPL9, TARP, NDUFA13, IL20RB, IFIT3, DSP, DNMT1, BIRC2,
KTN1, C6orf62, NUCKS1, PRTFDC1, RAP1A, PSPH, RHOC, ACADM, VRK1, ZRANB2, FBL, TCEAL9, ABRACL, MEST, LOC654342, TMEM14A, RPA1, KRT15, GABARAP, ATP5PF, SRP9, UFD1, AGR2, TMEM14B, IPO5,
SAMD9, NRAS, THOC3, HADHB, SLC6A14, SLC25A3, RPL26, DDT, TBCA, DDIT4, EEF1A2, COMMD1, EIF2A, ABCD3, COX7A2, RSAD2, RPL36, EFEMP1, PTTG1, HAT1, GTF2H2, HMGN4, FOXQ1, HMGN3, NDUFB9,
ASS1, EIF3H, TMEM123, HNRNPH3, CISD1, ATP5MG, AKR1C2, PRPF8, OLFM4, HMGB2, LGALS3, CDK1, TVP23B, CCN1, RNASEK, FNBP1L, INTS13, OLA1, DYNC1I2, ATP5MJ, GCLM, JAG1, UBE2G1, UBE2C, PFKFB3,
TMEM106C, COX6C, TXNDC5, LRRC8D, CXXC5, MRPL33, CCNG1, KIF20A, CHCHD10, TAX1BP3, ATP5F1B, HSP90AA1, EPCAM, SLX1A, EPS8, PSMA6, F3, S100A11, DERA, COPS5, CDK2AP1, MARCKSL1, CD63, EDF1, RTCA,
GPX4, TMEM263, ATP5PB, NCOA4, DPH5, ADI1, CKS2, ANLN, DLGAP5, LY6K, RFC4, TXNDC17, CSRP2, SNHG29, RTRAF, NAA50, TDP2, UBA52, HNRNPA1L2, EMC6, KYAT3, NQO1, SELENOF, MRPL32, ADM,
WDR3, HSPA1A, PTGFRN, ADK, H2AZ2, CHCHD1, NIPSNAP2, IFIT2, GTF2IP1

Down-regulated or lower (266):
SLC25A5, DANCR, HLA-C, SNHG6, EGFR, EIF2B2, CCND1, IER3, GSTP1, DYNLT3, OAT, BASP1, COASY, CCL20, SAP18, FADD, GJB6, TPD52L2, ATP6V0B, FTSJ1, ZMPSTE24, RPL30, SERHL, TUBB6, NNMT,
PSMB8, CTSH, NPC2, TK1, GAPDH, EZR, PSME3, S100A4, RPL39, MRPL49, SSR4, RAB25, PPIB, HLA-DPA1, MT2A, RBM3, ADIRF, NAT10, LGALS3BP, UBC, HLA-B, ABCE1, CXCL1, STEAP1, PTENP1,
CRLF3, NDUFS5, RPL24, PI3, ADGRF1, TCN1, S100A10, CRABP2, CAPN2, MSMO1, HLA-DRA, RNF13, DCTD, TSPAN8, TMSB4X, CLDN1, NMU, HLA-DRB5, MAPK6, STIP1, ITPA, NSMCE1, FTL, CALB1, PDIA3,
ATP6V1F, VAMP8, NMB, DKC1, IRX3, PTMA, KRT17, MT-ND4, DYNLT1, SRM, SELENOW, COX16, SERHL2, TMEM97, MRPL15, RPS3A, RPL36A, HCCS, EBP, PPA2, RPSA, HSD17B10, FDFT1, TOMM5, CFL1,
DDX21, PPIA, KRT13, FGB, SNHG19, TRIP13, HMGCS1, PPP1CC, PTDSS1, PPCS, FAU, HLA-F, NME1, ARPC2, PABPC3, PSMG2, S100A9, ZDHHC6, FGG, PLP2, FGFBP1, SQOR, GJB2, SERPINB3, KRT18,
PPFIA1, RPL23A, NUPR1, DUT, SH3BGRL, CXCL8, SERPINB4, RPL21, TNIP3, MRPL36, ATIC, SEC61G, YBX1, IFITM3, HLA-A, NAA20, TIMP1, SMS, PRSS3, HLA-DRB1, SRSF2, HLA-G, H2AC19, CD9, SCRN1,
PLAAT4, PMCH, SOD1, ACTN1, PTRH2, EIF2S2, TSR2, CAP1, IMP3, HLA-E, NET1, PTP4A2, TPT1, LPCAT1, TACSTD2, RPL34, PSMC3, AHCY, PTEN, CCDC47, H3-3B, MT-CO1, TMED10, PEA15, RAB5IF,
KRT81, SUSD2, SERPINB2, PGK1, SLIRP, AKR1B1, OIP5-AS1, RPS3, RPLP0, ALDH1A3, HSPH1, CTTN, GNL3, P4HB, HSPB1, ANXA2, HACD3, RPL32, CSTB, TMA7, FOSL1, PYCARD, ZNF593, IGFBP6, MT-CO2,
PSMB3, UTP18, LBR, DKK1, NME1-NME2, SELENOS, VDAC2, MALL, RAC1, UAP1, NLRP2, SACM1L, MLPH, SFN, RPL11, LCLAT1, FABP5, SRP14, PRDX1, ENO1, JPT1, MRTO4, TUBA4A, YWHAB, NMD3,
FST, LAPTM4A, PRDX4, RPL27, RIOX1, SNHG16, LDHA, PARK7, S100A2, CERS2, DEFB4A, PCNA, MT-ATP6, ACTB, SERPINB5, CBR1, NOP10, IGFL1, SRSF6, DHCR24, RRS1, LRRC59, CD74, MRPS23, PDZK1IP1,
TRMT112, LY96, SPP1, TOMM20, VAMP3, NDUFV2, ARF1, STRA13, LCP1, KRT6B, CHI3L2, TOMM6, TNFRSF21, HSPE1, PPIF, CD59

Set: PTEN KD human GSE7562 sample 1365
Study: GSE7562
